# Perospirone

Organism: Homo sapiens
Source: Enrichr library LINCS L1000 Chem Pert Consensus Sigs
Set type: genes differentially expressed after treatment with a drug or compound
Resource: https://maayanlab.cloud/sigcom-lincs/#/Download

Up-regulated or higher (247):
AHNAK, TUBB2A, TUBA1A, ARHGEF40, SERPINB2, OXA1L, ITGBL1, MAP2K6, HDHD5, GRB14, TUBB, CD36, MREG, PRR7, ECI2, TRIB3, GLA, BPHL, PKM, MYO1B, RTL8C, SERPINB5, ZW10, CRELD2, NRN1,
G6PD, CLTB, CAV2, CLEC3B, EMP2, LAMA3, SRP72, RIDA, COL6A1, NMB, CLIC4, PLSCR3, LAMC2, EIF2S3, KLK10, GJA1, CST4, TKT, CA12, CXCR5, LAMB2, GPI, IGFBP2, PPA1, NPDC1,
DST, LHFPL6, KRT6B, HPGD, SIRPA, ABCC3, CDH2, CRK, CHN2, CFLAR, VSIG4, MT1X, CCNG2, PODXL, G0S2, EPS8, PRAME, ARHGAP32, PGD, TPSAB1, ELOVL5, COXFA4L2, PDLIM1, EDN3, LTA4H,
S100A9, PLS3, PLAAT3, CCL17, HSPA6, SOX9, SULT1C2, LGALS4, SCD, EHBP1, PWP1, ST14, UBE2E3, TNS3, HILPDA, NOC3L, TJP2, FRY, RTL8A, TBC1D31, PRSS3, AREG, DPYSL2, RFNG, CST1,
RASSF2, S100A2, TCF4, SLPI, ALDH3A2, NAMPT, IGFBP5, AUTS2, SLC1A3, CDA, PATZ1, TPSB2, GSTA4, MEIS1, TIMM9, ALDH8A1, HMGCS1, ITPK1, TCN1, CTSH, TFRC, TFF3, VCAN, SPRR1A, GRB7,
TP53I3, KCNN3, PEA15, DEPP1, CAV1, ALDOB, TPBG, CRIP2, TACSTD2, FOXA2, FASN, ITGB4, ACKR1, MALL, BASP1, LTBP2, SPRR1B, CLIC3, BID, TAGLN2, SLC47A1, CUEDC1, TGM2, SLC7A7, KCNK1,
HSP90AA1, ADM, RBM34, SEC14L1, AGR2, S100A8, COL9A3, FPR1, EMP1, FZD2, NR2F6, HOXB6, SSR3, PI3, C1RL, ASPH, PGR, RRP12, NPY1R, MSX1, GFAP, SERPINA1, TMEM176A, F13A1, SEMA3C,
THY1, SQLE, EYA2, REG1A, CYB5A, RAMP1, PPARG, NCOR2, NETO2, MTCL1, DIP2C, EFEMP1, SOX17, TPM2, BCL6, MMP7, ZNF589, IGFBP4, MRPS16, LEF1, HSD11B1, NPRL2, ADAM28, SERPINE2, TRIM16,
NCF2, UCHL1, ZIC1, F12, FAM13A, LRIG1, ENO1, AHCYL1, ACLY, CRP, CRIP1, SFN, STC1, FMO3, ANO1, AK4, SEMA3A, KCTD12, MKNK1, GLUL, ADAMTS1, ADH1B, NT5DC2, PAN2, WDR19,
APOLD1, MID1, CENPE, PALLD, EMX2, FGF9, RASSF4, ARID1A, HP, PBX1, PAICS, CD86, CD163, PFKFB3, PSMD9, DLST, INHBB, AKR1C3, STC2, SPINK1, TUBB6, CXCL5

Down-regulated or lower (246):
A2M, ABAT, ACOT9, ACP5, ACTA1, ADAMDEC1, ADAT1, ADGRG6, AGPAT5, AK1, AKAP12, AKIRIN1, AKR1B1, AMPH, AOPEP, APOC1, ARG2, ARHGDIB, ARL2BP, ARMCX1, ARMCX2, ATP10B, ATP6V1G1, ATP8A1, AZGP1,
BCAS1, BCHE, BMP6, BPIFA1, BTG3, CAND2, CASP10, CCL20, CCL4, CCL5, CCL8, CCN2, CCNE1, CD177, CD38, CD3D, CD46, CD52, CD69, CD74, CD8A, CDKN2AIP, CDS1, CDS2, CGA,
CITED2, CKLF, CLGN, CMC2, CNOT7, COL11A1, COL4A3, COLEC12, COQ10B, COX7A2, COX7B, CPE, CSGALNACT1, CTSW, CXCL9, CYBA, CYCS, CYTIP, DAPK1, DDX3Y, DDX60, DEFA4, DEGS1, DLC1, DLK1,
DPP4, DPT, DTL, DYNC1LI2, EIF1AY, ENPP1, EOGT, EPHX2, ESRP2, EVI2A, EYA1, FAXDC2, FBXL12, FRZB, FXYD3, FXYD6, GABARAPL1, GAS2, GATA3, GLIPR1, GLS, GMPR, GNPTAB, GPNMB, GTPBP8,
GUCY1A1, GUCY1B1, GYG1, GZMA, HBEGF, HERC5, HEXB, HGSNAT, HLA-DPB1, HLA-DQA1, HLA-DRB1, HLF, HMG20B, HSD17B11, HSPA13, IARS2, ICAM2, IDH2, IDO1, IFIT1, IFRD2, IRF1, ISG15, ITGA4, ITGAE,
ITGB1BP1, ITM2B, KCNS3, KDM5D, KLF2, KLK2, KLK3, KLRK1, KRAS, KRT15, LPAR6, LRRC15, LUM, LYZ, MB, MN1, MSMB, MX1, MX2, MYBPC1, NANS, NAPA, NBL1, NCAM1, NDUFA6,
NEFH, NEK2, NELL2, NFATC3, NFE2L2, NKG7, NLRP2, NR1D2, NR1H2, NR4A1, NVL, OAT, OGN, PAGE4, PCCB, PCSK1, PCSK1N, PDE4B, PDE4D, PDE8B, PDGFC, PDGFRL, PEG3, PEX11A, PLAAT1,
PLAC8, POLR2I, PRG2, PRKACB, PRKCB, PRNP, PROM1, PRUNE2, PTGER4, PTPRD, PTPRN2, PTTG1IP, PYCARD, PYROXD1, QPCT, RBP1, REEP1, RETREG1, RNF138, RNF144A, RNF6, RPS4Y1, RSAD2, RTN2, RYR1,
S100P, SAMSN1, SARAF, SCG2, SCG5, SCUBE2, SDC2, SLAMF7, SLC39A8, SLC44A4, SOAT1, SPAG16, SPART, SPINK2, SPOCK1, SRC, SRGN, SST, ST6GALNAC5, STAT4, STK10, STK26, SUB1, SUPV3L1, SUSD4,
TARP, TCTA, THBS1, TIMM17B, TMEM123, TMEM248, TMSB15A, TMX4, TNFSF4, TRA2A, TRIM36, TXNDC9, TYROBP, UBL5, UFM1, VPS28, WIPF1, WWTR1, YIPF6, ZNF148, ZNF274
